Organism: Homo sapiens
Source: Enrichr library RNAseq Automatic GEO Signatures Human
Set type: genes differentially expressed between conditions of a GEO RNA-seq study

Up-regulated or higher (250):
RP11-287D1.3, DHX32, NDC80, ERI2, PSAT1P3, SGO2, RFC4, RP11-30L15.4, DPY19L2, TMEM131L, PLK4, PARP2, RMI1, MND1, TUBE1, SPDYE10, IQCB1, RP11-575G13.2, SPDL1, MASTL, MROH6, CTD-2192J16.24, HAUS8, C5orf34, MELK,
HSPA8, NT5DC4, ZNF638, CKAP2, CKS2, NPIPA5, TCERG1, SLF1, DBF4, TUBBP1, VRK1, PDS5A, CALM2, XXBAC-B562F10.12, CCDC150P1, NEK10, SHLD2P3, BLM, MTHFD2, ZMYM1, MTERF3, HYLS1, PEAK3, ALDOC, PHB1P6,
FANCI, LINC01347, RTEL1, ZNF85, EME1, BRIP1, KIF18A, STIL, EXOC6, CWF19L2, PARPBP, FIRRM, NGDN, MCM10, CDC25C, TRMT61B, GSTCD, ZMYM2, CDCA7, PILRA, SMG1P1, RP11-453N18.1, FIGNL1, PIK3R4, PARGP1,
ZNF100, SKA3, ZNF684, VSTM4, NPIPB3, RP11-447L10.1, PLPPR3, HMMR, HSPBAP1, EXO1, POC5, RP11-417L14.1, CFAP97, AGAP12P, SMG1P3, RFC1, ROR1, E2F3P2, ATG4C, ARL9, DCK, SEPTIN14P12, SASS6, TMEM117, PPWD1,
RCN1P2, XPOTP1, SYCP2, PRIMPOL, SLC16A14, CPAP, RP11-188C12.2, N4BP2L2, NIF3L1, CKS1B, DCLRE1A, EFCAB7, RP11-729L2.2, BRD8, KNTC1, CDCA2, ZNF66, MUC6, NUF2, KNSTRN, DOCK10, ARMCX7P, TTK, BMS1P7, ZNF10,
PPIL4, HSPA8P5, CENPK, MNX1, LRRC40, WDR75, CKS1BP6, ZGRF1, GEN1, ZNF26, POM121L7P, ABHD10, C2CD5, LINGO3, ATG14, HSPA8P8, CCDC77, PDE7A, AGAP7P, RP11-1212A22.4, AF111168.1, ZNF92, CCNB1, MIS18BP1, RFC3,
RGPD8, BORA, BRCA2, MTBP, KLRA1P, CTD-2319I12.10, FANCB, FASTKD1, C1DP1, AASDH, MYBL2, PALB2, ZNF486, DAMA-236L13.20, POLR3B, BUB1B, DDI2, ZFYVE16, AC010287.1, SPDYA, DBF4P1, NEIL3, MTF2, GEMIN2, SMG1P4,
ZNF675, RHOT1, TUT4, AURKA, FANCM, DDIAS, GPBP1, FANCL, LRR1, NUP35, RP11-478B9.3, CENPQ, CHORDC1, C5, ZNF876P, CTD-3092A11.3, DEPDC1, RPS3AP53, CENATAC, LIN9, ORC5, KRCC1, WRN, MAP4K3, RGPD6,
CHEK2, CASP8AP2, DZIP3, ATAD2, PSAT1, RP11-599J14.2, CDC20P1, SLC18B1, RP11-295P9.13, GINS3, PAXBP1, CEP57L1, KIF21A, XRCC4, OBI1, AC096664.1, ASB14, PMS1, MED21, CCNA2, PPP1R8, AC114776.1, CDC7, PDZK1, JMJD7-PLA2G4B,
TIMM9, CEP55, XPO4, GMNN, PPT2-EGFL8, SAXO6, ZNF680, ZZZ3, RAD54B, ZNF518A, PRIM1, GTF2H2C_2, METAP1D, RP11-98J23.2, ARPC4-TTLL3, RANBP17, ATR, TARBP1, BORCS7-ASMT, KIF20A, AC254944.1, TBC1D31, H4C9, CKS1BP7, AP002884.2

Down-regulated or lower (250):
ABL2 AC009237.8 AC024560.3 ACER2 ACTBL2 ADGRG1 ADIRF ADM ADRB2 AGGF1P1 AHDC1 ANKRD34A ANXA2R AP5B1 ARL4C ASPHD1 BBC3 BCL9L BET1L BGLAP BHLHE41 BLID BLOC1S4 BMF BMP2
BTG2 C10orf55 C11orf68 CACNG8 CAMK2B CBARP CCDC39 CCDC71L CCDC85B CCN1 CCN2 CCND1 CDC42EP2 CDKN1A CDKN2B CH17-472G23.4 CH507-42P11.8 CHST3 CITED4 CLUHP3 COL3A1 CRY2 CTAGE7P CYB561D1 CYP26B1
DDIT4L DDR1 DEPP1 DIDO1 DUSP1 DUSP4 DUSP5 DUSP6 DUSP7 DUX4L9 DYNLT2 EDA2R EID2B EMX2 FAM167A FAM218A FAM219B FAM43A FBXO32 FGFBP3 FILIP1L FOSL1 FOSL2 FOXO3 FRG1DP
FRG1GP FRMD8 FSD2 FZD8 GADD45A GADD45B GAPDHS GATAD1 GJD3 GPR137C H2AC15 H4C16 HAPLN3 HIC1 HS3ST3B1 ICAM1 IER2 IER5 INCA1 INKA2 IRF2BP2 IRF2BPL IRS2 ITGA2 ITPKC
ITPRIPL2 JRK JUN JUND KCNK6 KCTD11 KCTD7 KDM6B KHDC4 KIAA1755 KLF13 KLF6 KLF7 KLF9 KRT8P37 LAMB3 LBH LIF LIN7A LTO1 LYPD3 MAFG MAP1A MAP3K14 MAST4
MCL1 MDM2 MELTF MIDN MKRN3 MMRN2 MNT MOAP1 MOB3C MOSMO MSC MXD4 MYC NABP1 NAT14 NFKBIZ NR4A2 ORAI2 PCDH10 PDE4DIP PDGFA PEDS1-UBE2V1 PER1 PHLDA3 PLAU
PLK3 PPIAP28 PPP1R18 PPP1R3B PPP1R3D PPP4R1L PRDM8 PSD PYGO2 RELB RFXAP RGMB RHBDL1 RHOB RHOF RNF39 RP1-152L7.5 RP1-317E23.6 RP11-228M15.1 RP11-295K3.1 RP11-309L24.4 RP11-330M2.4 RP11-33O4.2 RP11-434D2.9 RP11-611O2.3
RP11-632C17__A.1 RP4-635E18.9 RPL23AP42 RPL29P3 RPL32P3 RPS2P52 RSRP1 RUNDC1 SAT1 SFXN3 SIX3 SLC2A3 SLC35E4 SLC7A5P1 SLC9A3 SNHG28 SOCS1 SOX4 SOX9 SPACA6 SPATA2L SPRED3 SSH1 ST3GAL1 STX1B
TBC1D10A TBKBP1 TEX22 TGFB1 TGM2 TMEM158 TMEM186 TMEM80 TNFAIP1 TNFSF8 TP53INP2 TRIB1 TRIM52 TRIML2 TSC22D2 TSPYL4 TUB TUBB1 USP27X VAMP1 VAMP2 VEGFA VMP1 VSIG8 WI2-1896O14.1
ZBTB26 ZBTB39 ZBTB45P1 ZCCHC18 ZCCHC3 ZFC3H1 ZFP36 ZFP36L1 ZFPM1 ZKSCAN8 ZMAT3 ZNF134 ZNF256 ZNF264 ZNF408 ZNF416 ZNF526 ZNF543 ZNF549 ZNF629 ZNF672 ZNF767P ZNF786 ZNF791 ZSWIM4

Gene list: Regulation Protein Translation Mitosis GSE67902 1
Study: GSE67902
